Organism: Homo sapiens
Source: Enrichr library LINCS L1000 Chem Pert
Set type: genes differentially expressed after treatment with a drug or compound
Resource: https://clue.io/

Up-regulated or higher (30):
- ANAPC5 (anaphase promoting complex subunit 5)
- ANGEL2 (angel homolog 2)
- BMAL1 (basic helix-loop-helix ARNT like 1)
- CASC3 (CASC3 exon junction complex subunit)
- CD320 (CD320 molecule)
- CLSPN (claspin)
- CPA2 (carboxypeptidase A2)
- CUL9 (cullin 9)
- CYBB (cytochrome b-245 beta chain)
- DSP (desmoplakin)
- ELK4 (ETS transcription factor ELK4)
- HNRNPH2 (heterogeneous nuclear ribonucleoprotein H2)
- HSPG2 (heparan sulfate proteoglycan 2)
- ITSN2 (intersectin 2)
- KDM3A (lysine demethylase 3A)
- KDM5B (lysine demethylase 5B)
- KLK10 (kallikrein related peptidase 10)
- KLK8 (kallikrein related peptidase 8)
- KNG1 (kininogen 1)
- LILRB3 (leukocyte immunoglobulin like receptor B3)
- NRXN2 (neurexin 2)
- PLEKHH3 (pleckstrin homology, MyTH4 and FERM domain containing H3)
- PPP1R3A (protein phosphatase 1 regulatory subunit 3A)
- PRPF18 (pre-mRNA processing factor 18)
- SYNRG (synergin gamma)
- ZNF493 (zinc finger protein 493)
- ZWILCH (zwilch kinetochore protein)
- ZWINT (ZW10 interacting kinetochore protein)
- ZXDB (zinc finger X-linked duplicated B)
- ZXDC (ZXD family zinc finger C)

Down-regulated or lower (38):
GNG11, LILRB3, BBS7, DTX3, CELA2B, FGA, DHRS2, ABHD6, DMP1, CLCNKB, FHL2, CLEC11A, EZH2, PTGER4, CAPN10, PRDX6, RNPS1, RBMS1, ATXN7L1, AFF1, DNAJC4, CDC14A, PRB1, SYK, CPS1-IT1,
ZNF83, COL8A1, HOXA10, DOCK6, PTGDR, CYP4A11, DNAH17, ZNF821, NOSIP, ARHGAP25, DNAJC6, FAM234B, CACNB1

Set: CPC001 PC3 6H-hemado-10.0
